# PDX1

Organism: Homo sapiens
Source: Harmonizome dataset CM4AI KOLF21J CRISPRi Gene Perturbation Atlas
Set type: gene perturbation
Association: gene-gene perturbation associations by differential expression of gene A following perturbation of gene B
Measurement: gene expression by RNA-seq

pancreatic and duodenal homeobox 1. The protein encoded by this gene is a transcriptional activator of several genes, including insulin, somatostatin, glucokinase, islet amyloid polypeptide, and glucose transporter type 2. The encoded nuclear protein is involved in the early development of the pancreas and plays a major role in glucose-dependent regulation of insulin gene expression. Defects in this gene are a cause of pancreatic agenesis, which can lead to early-onset insulin-dependent diabetes mellitus (NIDDM), as well as maturity onset diabetes of the young type 4 (MODY4). [provided by RefSeq, Jul 2008] (NCBI Entrez Gene Database, 3651)

Increased expression (264):
KPNA7, TRPV3, PYDC1, PTGER4, HNF4A, TFF3, IRX1, XKR3, SLC23A1, TMEM215, C1QTNF1, HHLA2, TMEM71, LAIR1, GTSF1, IL23R, AKR1C8, SHOX, CHAMP1, DNAJC5G, ERVV-2, CD19, HTT, MOBP, LOC114841035,
RAB44, ACKR3, DDN, CASP4, UNC13C, CDH1, OSGIN1, TXNDC8, NXPH4, SPINK6, DACH2, FGL1, HEATR9, PCDHB4, TMEM176A, TBX15, SIRPB1, IQCJ, TRIM42, NEUROG2, LGI1, NUDT18, COL15A1, MUC20, FBLIM1,
SLC37A3, PRDM16, LGALS2, F9, OR6A2, RGPD4, KCNJ1, LYVE1, C6orf58, GPR20, FLI1, TNIP3, SLC9C2, TRPV6, GNAT1, OR2AG1, ITGB1BP2, FGD2, FAM90A12, PACC1, SCEL, ADGRG3, TCERG1L, C20orf202, IFIT1B,
TRIM31, TTR, FAM228A, HTR3B, GATA3, GK3, KATNIP, PPIAL4H, ADAMTSL4-AS2, CIMAP1B, H4C12, H4C14, STPG3, TMEM270, H2BW1, DUSP29, BNIP5, MAB21L4, PLEK2, TAS1R2, PCDHB11, RHOXF2, DTHD1, CAPN14, ARHGDIG,
GPR4, NDRG1, LHCGR, COX4I2, LAPTM5, MAP3K7CL, AMBN, CATSPER3, TAS1R1, FAM131C, PTH, PGA3, C7orf57, SASH3, RASAL3, C6orf118, TBX3, MIP, TLR6, SMN1, MT1M, AKR1B15, CYP8B1, NLRC5, GP2,
RAD51AP2, SYNE3, THTPA, PABPC4L, RNASE11, WFDC6, CCDC154, PCDHGB7, BAIAP3, FUT6, NUTM2F, FZD1, CALML6, PRSS57, FOSB, CMTM5, CLEC7A, ALAS2, GP1BB, ARG1, CBX8, RGS4, CLEC1A, IGIP, GPR149,
SERPINB8, HLA-DMB, DRC1, SLC17A6, MB, GOLGA8K, CD27, PRSS33, NR5A1, SPMAP1, GABRR1, FAM209B, BAHCC1, NUPR1, C8orf89, SVOP, HK3, SLCO2B1, ITGB3, CFP, APOL3, CFAP53, CLCNKA, HIGD1B, PNLDC1,
SPDEF, RNASE1, OR10G3, NELL1, SMCO3, SPNS3, TEX38, HEPACAM, GRP, PRAP1, SNTN, PRDM1, TGM4, OR2B11, OR1G1, MPP4, PRR22, AKR1D1, ZNF431, SLC10A3, SAE1, GALNT11, CSNK1G2, SPTBN5, TAS2R13,
WDR13, ENKUR, PFN4, RTBDN, GPR158, RAB3A, ASTE1, AEN, USF3, TMEM145, PRKD2, SOCS5, CHST4, SCN5A, SH3BP5, PRRC2C, FAM168B, NPHS1, BTAF1, CAMK4, BNIP2, BLOC1S6, IMPACT, KDF1, SPARC,
KCNH6, NXN, CMSS1, TLN2, SP1, MPPED2, USPL1, OMG, ME2, UBR3, SOX2, TMEM42, FOXK2, FAM3C, MCF2L, KAT14, SYNRG, STAT1, ANAPC5, PLEKHA7, KDM6B, TFDP2, USP8, WASHC4, SESN2,
DET1, AVL9, CPEB3, SGSH, PARM1, PSMA1, SMARCA2, NUDT14, CDR2, SHROOM2, UGT3A2, DDAH1, CNOT4, GLP1R

Decreased expression (130):
- PYROXD2 (pyridine nucleotide-disulphide oxidoreductase domain 2)
- NALCN (sodium leak channel, non-selective)
- DUSP2 (dual specificity phosphatase 2)
- SEMA6D (semaphorin 6D)
- RUNX1T1 (RUNX1 partner transcriptional co-repressor 1)
- DCAF12L1 (DDB1 and CUL4 associated factor 12 like 1)
- VILL (villin like)
- ANKRD31 (ankyrin repeat domain 31)
- KCNJ12 (potassium inwardly rectifying channel subfamily J member 12)
- F8 (coagulation factor VIII)
- ACADL (acyl-CoA dehydrogenase long chain)
- TMEM200C (transmembrane protein 200C)
- C1R (complement C1r)
- TRIM44 (TRIM family member 44)
- USP42 (ubiquitin specific peptidase 42)
- USP48 (ubiquitin specific peptidase 48)
- DEGS2 (delta 4-desaturase, sphingolipid 2)
- ADK (adenosine kinase)
- CCDC88A (coiled-coil and HOOK domain protein 88A)
- ZNF785 (zinc finger protein 785)
- CALM3 (calmodulin 3)
- CDH26 (cadherin 26)
- STK32A (serine/threonine kinase 32A)
- LGALS1 (galectin 1)
- AP3M2 (adaptor related protein complex 3 subunit mu 2)
- SFN (stratifin)
- PPP1CC (protein phosphatase 1 catalytic subunit gamma)
- KXD1 (KxDL motif containing 1)
- ERGIC2 (ERGIC and golgi 2)
- GPNMB (glycoprotein nmb)
- THRB (thyroid hormone receptor beta)
- EIF3I (eukaryotic translation initiation factor 3 subunit I)
- SOSTDC1 (sclerostin domain containing 1)
- TSHR (thyroid stimulating hormone receptor)
- PANO1 (proapoptotic nucleolar protein 1)
- SLC15A5 (solute carrier family 15 member 5)
- KIF19 (kinesin family member 19)
- ANGPTL4 (angiopoietin like 4)
- B3GALT2 (beta-1,3-galactosyltransferase 2)
- ABCG4 (ATP binding cassette subfamily G member 4)
- CNTFR (ciliary neurotrophic factor receptor)
- SPATA22 (spermatogenesis associated 22)
- PRRT1 (proline rich transmembrane protein 1)
- PROZ (protein Z, vitamin K dependent plasma glycoprotein)
- TMPRSS11D (transmembrane serine protease 11D)
- ZNF492 (zinc finger protein 492)
- TNIK (TRAF2 and NCK interacting kinase)
- LRRTM1 (leucine rich repeat transmembrane neuronal 1)
- PLIN4 (perilipin 4)
- OR2AG2 (olfactory receptor family 2 subfamily AG member 2)
- PTH2 (parathyroid hormone 2)
- CYP4F12 (cytochrome P450 family 4 subfamily F member 12)
- SMTNL1 (smoothelin like 1)
- METTL2A (methyltransferase 2A, tRNA N3-cytidine)
- DNAI2 (dynein axonemal intermediate chain 2)
- SMIM41 (small integral membrane protein 41)
- RSPH1 (radial spoke head component 1)
- CLDN14 (claudin 14)
- SMIM22 (small integral membrane protein 22)
- OR2F1 (olfactory receptor family 2 subfamily F member 1)
- IRGM (immunity related GTPase M)
- C2CD4D (C2 calcium dependent domain containing 4D)
- MESP2 (mesoderm posterior bHLH transcription factor 2)
- KLK6 (kallikrein related peptidase 6)
- TIPRL (TOR signaling pathway regulator)
- DDX59 (DEAD-box helicase 59)
- ZNHIT6 (zinc finger HIT-type containing 6)
- CLN5 (CLN5 lysosomal BMP synthase)
- MSN (moesin)
- BOLA3 (bolA family member 3)
- H3-3B (H3.3 histone B)
- PROKR2 (prokineticin receptor 2)
- LINC02560 (long independently transcribed non-coding RNA 2560)
- USP47 (ubiquitin specific peptidase 47)
- PYGO1 (pygopus family PHD finger 1)
- TRAPPC2B (trafficking protein particle complex subunit 2B)
- ANAPC2 (anaphase promoting complex subunit 2)
- MYLK3 (myosin light chain kinase 3)
- ZNF540 (zinc finger protein 540)
- TMSB15C (thymosin beta 15C)
- ZNF717 (zinc finger protein 717)
- LIMA1 (LIM domain and actin binding 1)
- CBLN1 (cerebellin 1 precursor)
- NPEPPS (aminopeptidase puromycin sensitive)
- MAP3K10 (mitogen-activated protein kinase kinase kinase 10)
- GEM (GTP binding protein overexpressed in skeletal muscle)
- CHAF1B (chromatin assembly factor 1 subunit B)
- LRRTM2 (leucine rich repeat transmembrane neuronal 2)
- SLC67A1 (solute carrier family 67 member 1)
- IL18 (interleukin 18)
- S100A13 (S100 calcium binding protein A13)
- TUBB2B (tubulin beta 2B class IIb)
- FAM53A (family with sequence similarity 53 member A)
- SUMF2 (sulfatase modifying factor 2)
- TYW1 (tRNA-yW synthesizing protein 1 homolog)
- COMMD4 (COMM domain containing 4)
- CUL4B (cullin 4B)
- ZKSCAN3 (zinc finger with KRAB and SCAN domains 3)
- MRPS26 (mitochondrial ribosomal protein S26)
- NOCT (nocturnin)
- CDK2AP1 (cyclin dependent kinase 2 associated protein 1)
- NUP54 (nucleoporin 54)
- VCPKMT (valosin containing protein lysine methyltransferase)
- OPRD1 (opioid receptor delta 1)
- CCM2 (CCM2 scaffold protein)
- PLA2G4B (phospholipase A2 group IVB)
- LCMT2 (leucine carboxyl methyltransferase 2)
- PCSK2 (proprotein convertase subtilisin/kexin type 2)
- HPCAL4 (hippocalcin like 4)
- VAPB (VAMP associated protein B and C)
- IGHMBP2 (immunoglobulin mu DNA binding protein 2)
- TSN (translin)
- GLIPR1L1 (GLIPR1 like 1)
- SLC60A1 (solute carrier family 60 member 1)
- HNRNPA1 (heterogeneous nuclear ribonucleoprotein A1)
- RAD23A (RAD23 nucleotide excision repair protein A)
- TP53I11 (tumor protein p53 inducible protein 11)
- PDHB (pyruvate dehydrogenase E1 subunit beta)
- UNC13B (unc-13 homolog B)
- RAB6B (RAB6B, member RAS oncogene family)
- GAL3ST3 (galactose-3-O-sulfotransferase 3)
- XG (Xg glycoprotein (Xg blood group))
- C4orf51 (chromosome 4 open reading frame 51)
- FAM219A (family with sequence similarity 219 member A)
- AKT1 (AKT serine/threonine kinase 1)
- AHNAK (AHNAK nucleoprotein)
- TCF24 (transcription factor 24)
- PACRG (parkin coregulated)
- MVB12A (multivesicular body subunit 12A)
- SLC16A9 (solute carrier family 16 member 9)
